CPC012 ASC 24H-t542500-10.0
Homo sapiens, Enrichr library LINCS L1000 Chem Pert

Set type: genes differentially expressed after treatment with a drug or compound
Resource: https://clue.io/

Up-regulated or higher (144):
ABCA5 ABCA6 ABI2 ABI3BP ACSBG1 ADCYAP1 AHNAK AK1 AKR1B1 ANGPT2 AP2S1 APOE AQP1 AQP8 ARG2 ARHGAP6 ARHGDIA ARHGEF6 ARID4B ARL4A ARPC2 ASB4 ATG9A ATP2B2 AZGP1P1
BAP1 BCL7C BIN3 BIN3-IT1 BNIP3L C6orf62 CAPG CAPZA2 CARMIL1 CASC3 CAV2 CBX3 CCDC177 CCHCR1 CCN2 CCND2 CD86 CDK4 CFH CHMP6 CLASP2 CLEC16A CNOT4 CREB3L1 DAG1
DDB1 DDB2 DDIT4 DDX28 DENND3 DICER1 DNAH17 DNAI2 DNAJB2 DNAJC24 DOCK6 DPM2 DYNC1LI1 ECEL1 EI24 ELAVL2 ELP4 ENC1 ENDOU ERBB3 FBXO24 FOXC2 FRS2 FZD9 GALR2
GDF10 GLUL GLYR1 GMDS GYS1 GZMH HADHA HDGFL3 HEBP1 HGD HLF HLTF HMBS HNRNPH2 HSPG2 HSPH1 HTR2C HTR3A HUNK IGHM IL21R ITCH ITGA4 JPT2 KATNA1
LIG3 MAP2K2 MOG MPC2 MYO1F NALF2 NCR3 NOS3 NOX4 NPAS2 NPAT NPPB NR1H2 NRG1 NT5DC2 NTRK2 NUP214 OAT OGT P2RY13 P4HA2 P4HTM PKP3 PNMA2 PNP
PRNP PTMA RAB3GAP2 RAD50 SLC17A7 SLC25A46 SLC35B1 SLC4A5 SPACA9 TAF1A TATDN2 TCERG1 TGFBR1 TNFAIP8 UBE2C UBQLN2 UGCG VPS26C XBP1

Down-regulated or lower (157):
NPRL2, GPD2, BHLHE40, MSH6, CACNG4, NFX1, EPS8L2, CLTA, GLP2R, CDC20, HINT1, CSNK1G1, ALDH18A1, CR2, ASPH, APC2, BUB1, ZC2HC1C, AMZ2, ZSCAN12, ALDH6A1, GRN, CD33, FOXG1, GFAP,
CALB2, SPINK2, ADAMTS8, CHN2, NRSN2, COA1, H4C4, AURKA, ZNF79, CIZ1, ADRB3, ACO2, ATP8A1, GM2A, IFT81, ZNF787, CHRNG, HOXA6, NTRK2, ADCY1, CEP97, ELAVL4, GPR65, ADAM17, ABHD5,
DIAPH1, ZNF862, EXOG, TGFB1, AMACR, PDPK1, DEGS1, DLGAP1, ATP5MJ, ADH5, ICAM3, CCL8, IKBKB, ZYX, DUSP3, CA12, AMT, APC, COL4A3, JUN, CHRDL1, CBFA2T2, BBS10, BCL7B, EIF5B,
MYL9, DCP1A, MFSD1, ZNHIT6, GHR, IGFBP3, CCDC33, ASIP, CUL4A, ZNHIT2, PRDM16, STAT5B, BAD, HBB, NOTCH1, RAB21, BRAP, CXXC1, ABCC6, BIRC2, CHD7, EGR1, PDZK1, FAM50A, PSTPIP1,
BCR, WDR83OS, CACNB1, ZNF10, BLCAP, ADM, EFCAB14, CENPE, ATXN2, SRC, BFAR, EIF4EBP1, ZNF821, DCK, AGPAT5, ZNHIT3, CARD10, TIMM17B, CAPNS1, CDHR1, DCPS, ACTL8, DSG2, HNRNPD, CIAPIN1,
CCNP, GABRR2, CCDC40, NAXD, HPCAL4, POU5F1P4, NRTN, ARHGAP28, LAGE3, GTF2H5, CACNG5, XK, ABCC8, GLRX5, COMT, BTF3, SPP1, CHST7, HSPB1, DLEC1, ARHGAP33, NR0B1, CPNE6, RREB1, ZNF83,
RPA1, EIF5A, ZNF783, DGCR5, DAPK1, GFI1B, CLOCK
